Gene list: OCIAD1
Species: Homo sapiens
Database: Harmonizome dataset CM4AI KOLF21J CRISPRi Gene Perturbation Atlas
Description: OCIA domain containing 1.  (NCBI Entrez Gene Database, 54940)
Set type: gene perturbation
Association: gene-gene perturbation associations by differential expression of gene A following perturbation of gene B
Measurement: gene expression by RNA-seq

Increased expression (209):
TMIE, GPR55, SLC16A11, NXPH3, PRSS41, PCDHB8, PGBDF, IL5RA, PROB1, MS4A4E, MAP3K7CL, TXLNB, ATP13A4, OR2A7, DNAI1, SYCP1, LAPTM5, SLC6A18, MYBPHL, TNFRSF13B, OR2AG1, WT1, SLC15A5, KYNU, TCP11,
TMEM121, BMP5, CYP27B1, NMUR1, RTP1, DHRS9, PLK5, ARSA, KCNRG, APOA2, CD300A, NFAM1, DIRAS3, TNFSF13, GYPB, GPR20, SLC23A1, EBI3, SPMIP9, DEFB108B, C3AR1, ROPN1B, CLDN14, VN1R1, CXCL13,
MGAT4D, SPI1, PLAAT4, CCN5, SPATA46, PNMA6F, CPNE8-AS1, LOC124902436, H3C13, H3C14, UBE2L5, GSTT4, DEFB131B, PROZ, XKRX, PCP4L1, TPTE, TLR7, S1PR5, TMEM233, MEOX2, CKM, FAM90A11, TNFRSF1B, CCR3,
C7orf57, SPAG4, SELL, IL16, PCDHGC3, ASIC4, HAL, FAM131C, FMR1NB, VCX3B, ERVFRD-1, SPDEF, KCNF1, TTC16, MATN4, PDCL2, PCDHGB2, PCDHGB4, DES, CEACAM16, IHH, DBX2, ZNF843, ITGA11, PRH2,
MC5R, POU3F2, SCN3B, ADGRD1, P2RX3, CCL25, FAM177B, SULT2A1, BATF2, SCX, P2RY13, GOLGA6A, CCDC185, GET4, PKHD1L1, CXCR4, BTNL2, ZNF703, ERICH5, THBD, PLSCR2, KRTAP5-11, POTEJ, TRPM2, HIGD1C,
MEIS1, ANGPTL3, ADCY4, TTC22, TMEM213, ZFP57, CCDC159, ANPEP, NLRP8, SYT5, GCNT3, SIDT1, MNX1, CRTAM, WNK4, PITX3, OPN1SW, ADAM29, SERPINB3, PRAP1, PIK3R6, TSPAN16, ANKRD1, DISP2, DUOXA1,
ERVV-1, THEM6, FST, SEC24B, PELI3, GPR162, STAT2, RIBC2, DGKA, RUNDC3A, KIF3A, PKHD1, HOMER2, COX16, MGAT1, JDP2, BMS1, FGF19, FOXJ1, ZBED8, SCARF2, CASKIN2, FNTB, SP3, ZNF230,
TM2D2, MUSK, GSTZ1, CCDC136, KLF8, GNPDA2, FAM78A, GEMIN8, H2BC11, PXDNL, GRWD1, TMCO4, GLRX, AHSP, PIK3C3, MXD3, ILRUN, NUAK2, MYRIP, GOLM1, MICOS13, ZNF697, PAICS, TBCC, RNF32,
SNX24, VPS26B, SLC25A35, EFCAB13, CALR, AMACR, SPON1, EEF1G, PPM1N

Decreased expression (97):
UCP3, CFAP53, MEP1B, TNFRSF18, ADAMTS18, CD1D, ACAN, TSKS, FCGR2A, KPNA7, ZNF853, CHRNB2, ELF3, CACNA1I, PCDHB9, ADAMTS15, SLC46A3, GADL1, GNAT2, ENPP3, ZNF285, ACOT12, CMTM2, MIP, PCDH17,
KLK6, MROH8, HTRA3, SDS, CD52, LY6G6D, EOLA1, CRACDL, ZNG1F, APOBEC4, SLC17A6, TTC29, EXTL1, CLDND2, ADM2, ST3GAL2, FRRS1L, CDC42EP4, AHCY, LASP1NB, SCTR, CREB3L4, MARCHF8, EPC1, PGCKA1,
ZNF776, NPHP4, OCIAD1, SNTA1, CREM, ZNF738, BAG5, CYP3A5, WDR31, ZNF433, ACTN3, SOX9, HAS2, NBPF26, FECH, SLC38A2, DRAP1, LZTFL1, ZNF296, QRICH2, DSC3, ABCC6, SLC44A2, CITED2, RYR2,
MIOS, PPP3CA, HSDL2, ACAD9, ANKRD27, VPS52, ZNF761, GRIN2A, CD320, RAD51, SPIN1, NTPCR, ANKLE1, DOK5, MTMR9, MAP3K3, TMEM59L, DTYMK, CLDN7, ECHDC2, MAP2K1, CASTOR2
